Organism: Mus musculus (genes given as human orthologs)
Source: ChEA3 benchmark signatures
Content: genes that go up after a single transcription factor is knocked out, knocked down or overexpressed (GEO study)

Genes (360):
UBE2M, ECI1, CSNK1A1, GPD1, SNHG1, NDUFB6, PPARG, ATP1B3, ABHD5, LXN, ROMO1, CYCS, CCT5, HSPE1, ACLY, ACAA2, PARK7, VDAC3, CIDEC, GHITM, BTF3, MRPL16, RAN, TSC22D1, FABP4,
RCL1, PSME3, ACAT2, PSMB6, HSPA8, LPIN1, PTP4A1, ATP5PO, PRDX3, GNG5, LIPE, PSMA4, SUCLG1, TIMM17A, BSG, MRAP, AKT2, NUCLEOLIN, CPT1A, TRAF4, CCT4, DNAAF10, BCAP31, YWHAB, TRAPPC3,
CORO1B, EIF4A1, CDKN2C, GCSH, HIBADH, RPL8, NDUFV3, UQCR11, CYB5A, DEGS1, OGDH, ORMDL3, MARCHF6, TIMM23, PDCD5, COL4A1, ATP5F1A, ACSL1, RNF11, ACADM, MRPS26, TOMM7, NOCT, DBI, TIMM13,
UQCRC1, SLC25A1, PRDX1, COX17, CEBPB, PFKL, HNRNPL, H3-3B, CS, NDUFB5, RRAGA, ATP5MK, PNPLA2, NDUFB11, PLA2G12A, COX6C, HADHB, GYS1, PSMA5, FAM162A, DAP, PSAT1, NDUFC1, ADIPOQ, TMEM134,
STARD7, RARS1, APMAP, NPM1, MAPK6, PLIN4, CFD, HSD17B12, SDHB, RPN2, H2BC4, TUBB6, MRPL20, ASNS, SCP2, CDKN1A, LRRC58, RPL39L, JAGN1, ACO2, TUBA1B, NDUFA8, G0S2, TALDO1, TKT,
EIF2S1, EGR1, ZHX1, FDPS, GARS1, GLUD1, COPS6, FKBP5, ECH1, NDUFA5, MTX2, ACTR3, HSPA5, SLC25A10, PSMD1, COX7A2, FASN, CHP1, UQCRB, EPHX2, NDUFS2, FABP5, BCKDHB, LMO4, CCT7,
THRSP, MRPS14, RAD21, CHCHD3, RBM3, SLC5A6, NDUFA9, RPS27A, VAPA, NDUFS3, XBP1, NDUFV2, SERINC3, ECI2, SLC25A4, OCIAD1, H1-0, PCBP2, MKNK2, TMEM147, NDUFS5, MGST3, SNX3, ID1, TOB1,
COL6A3, GRPEL1, PSMD6, CYB5R3, ANGPTL4, MTCH2, AGT, CCT8, H3-3A, PPIA, H2AC16, MRPL18, ATP6V0D1, MLF2, RBBP4, SFXN1, HSPD1, GAPDH, COL6A2, PSMD7, COX5B, PHB2, ATXN10, RPS11, REEP5,
SDHAF1, HPRT1, NDUFS1, LONP2, ETFA, PTMS, PPP1R15B, ARL2BP, NSDHL, SELENOT, RETN, RHOB, PRMT1, BGN, CAVIN1, PKM, BCL2L13, UQCRH, PSMA3, SKP1, SLC66A3, DLD, DDIT4, MRPS34, AHCYL1,
CHD4, HMGB3, SDHD, ZFAND6, ACTB, SWI5, SDHC, ARPC1B, ALDH9A1, ALDOA, YWHAG, REEP6, YWHAZ, DSCAML1, PPP2R1B, MPC2, BCAT2, RGS2, NDUFB8, GSTZ1, MAGOH, ARPC4, HSPA9, HSD17B10, IDH1,
LY6E, MTARC2, S100A11, TSPO, PRKACA, ANP32B, CLIC4, DGAT1, PNRC1, GSK3A, NDUFB10, RPL5, FKBP9, TMEM70, LDHA, SLIRP, PLIN2, PGM2, LRRC59, ATF5, TPI1, PRXL2A, LIAS, RPL7, MRPL51,
SLC25A39, MGST1, MRFAP1, PSMA2, CRAT, PSMB7, HMGCS1, CAVIN2, RPL37, MDH2, SCARB1, ETFB, CYP51A1, PDK4, RNASEK, DCTN3, ALAS1, ATP1A2, EIF3D, CCT2, PRNP, PGLS, NDUFB9, SOD1, FLNB,
PPA1, MRPL30, PDHB, PSMA1, NHP2, QDPR, NDUFV1, COX6A1, MARCHF5, NDUFAB1, PSMC6, PPIB, RBBP7, COPZ2, PGAM1, SLC7A5, CFL1, CKS1B, ARF1, NUPR1, COX7C, LPL, PEX11A, POSTN, ARF4,
COX7B, AGO2, EEF1D, NUTF2, UQCRC2, AIFM1, S100A13, YBX1, MSMO1, ERH, NDUFA6, EPRS1, ADIPOR2, ME1, VCP, PGK1, PIM3, SAMM50, COPS5, LPCAT3, HADH, GRK6, ABCF1, CMPK1, PDIA3,
YWHAQ, ATP5F1C, EIF3C, HDLBP, RPL19, UQCR10, MRPL12, GLRX3, ARHGDIA, UQCRQ

Experiment: PPARG OE MOUSE GSE2192 CREEDSID GENE 863 UP
